Organism: Mus musculus
Source: Enrichr library RNAseq Automatic GEO Signatures Mouse
Set type: genes differentially expressed between conditions of a GEO RNA-seq study

Up-regulated or higher (250):
2310022B05Rik, 4921513I03Rik, Acss3, Acta2, Actg1, Adamts1, Adra1b, Adra1d, Ahnak, Ahnak2, AIM1, Ajuba, Aldh4a1, Amotl2, Ankrd44, Anxa4, Aox1, Apol9a, Apol9b, Arhgef9, Arvcf, Asph, Axin2, B3galnt1, B3gnt9,
Bag3, BC023829, Bst2, C1qtnf1, Cables1, Cacna1a, Cacna1b, Ccdc80, Ccn1, Cd276, Cdk15, Cdon, Cemip2, Cirbp, Clec11a, Cnn2, Col11a1, Col12a1, Col1a2, Col27a1, Col4a1, Col4a2, Col4a5, Col4a6, Col6a1,
Col6a2, Col6a3, Col8a2, Commd9, Cped1, Cst3, Ctdspl, Dact3, Ddx24, Disc1, Dkk3, Dlx2, Dlx6, Dnmt3a, Dync1h1, Nbl1, Eps8l2, Fam149b, Fbn2, Fbxl8, Fbxw4, Fbxw9, Fgfr2, Fmod, Fn1,
Foxf2, Ftl1, Fzd1, Fzd8, Gas2, Gas6, Glis2, Gm11346, Gm12895, Gm12896, Gm20517, Gm6206, Gm9726, GM9864, Golga2, Gpnmb, Gprc5c, Gsr, H2ac20, H2ac21, Hcfc1r1, Hes1, Hsdl1, Id4, Ier5,
Ifi27, Ifi35, Ift172, Iqsec1, Irf9, Irs1, Irx3, Irx5, Itga10, Itga11, Itga8, Itgb5, Jph2, Jund, Kank1, Kif6, Klf16, Lamb2, Larp6, Lars2, Ldaf1, Lmod1, Lpin1, Lzts1, Maf,
Map1lc3a, Matn2, Mcf2l, Megf6, Mgst3, Mid1, Mme, Mmp2, Mtcl2, Mtss2, Mxd4, Myl9, Mylk, Myo1e, Nabp1, Naga, Nek4, Nfkbil1, Nlgn2, Nop53, Nos1, Nova2, Nt5dc3, Nuak1, Olfml2b,
P4ha3, Pappa2, Pard3, Parp10, Pawr, Pccb, Pcdhgc5, Pdgfd, Per1, Pex16, Phf1, Pi15, Pik3ip1, Pla2r1, Plat, Plce1, Plekhg4, Plin4, Pltp, Plxdc1, Ccn3, Pmvk, Porcn, Prrx2, Prss23,
Prune2, Psenen, Psmb10, Ptgfrn, Ptprf, Qsox1, Rab43, Rabac1, Rad1, Radil, Rap2b, Rassf2, Reck, Rftn2, Rhbdl3, Rilpl1, Ring1, Rnf103, Ror1, RP23-402O17.1, Rrbp1, Rtl8a, Runx1t1, S1pr1, Sac3d1,
Scarf2, Scd4, Scn1b, Sema5a, Setbp1, Sfi1, Shank1, Shf, Shroom3, Sil1, Siva1, Six1, Six5, Slc25a12, Slc25a25, Slc41a3, Slc8b1, Slit1, Snta1, Sox6, Spock2, Srpx, Stk38l, Synm, Tasp1,
Tenm4, Tgfb3, Tgfbi, Thbs1, Ticam1, Tmem119, Tmem158, Tnrc6b, Trim24, Trim30b, Triml1, Tsc22d2, Twist1, Uba7, Ubc, Ubl3, Ubxn2b, Utrn, Vasn, Vcl, Wars2, Wnt10b, Wnt6, Zbtb20, Zbtb47

Down-regulated or lower (250):
Srsf3 Timm8a1 Tnfaip3 Trmt112 Hells Ak4 Rp2 Rad54l Mphosph10 Zfp507 Nxf7 Taf15 Vrk3 Cyc1 Serpina3h Shmt2 Igf2bp2 Gdnf H2bc8 Nucleolin 4930523C07Rik H4c6 Dmtf1 Slirp Tcp1
Tra2b Mtx1 Tmem176a Tspan11 Cebpb Cndp2 H3c3 H2bc11 Rab23 H1f2 Gm16253 Ifitm2 H4c16 Chd1 Dnajc8 Vax2 Ckap2 Rwdd1 Mrpl45 Phf23 Tagln2 Hcfc1 Phlda1 Ptbp3 Gm13199
Arid5a Nus1 Prim1 Rad51 H2bc22 Esd Tulp2 Lrig1 Serpina3g Usp29 Fgf7 H3c15 Zfas1 H2ac4 Dcun1d1 Usf3 Tpt1 Ccnl1 H2bc24 Zfp511 Timeless Cdc45 Chd6 Gla H2bc12
F10 Nme1 Timp1 Ier3 Gar1 Fbl Psmb11 H3c6 Gm11688 H4c12 Pstk Hmga1 Tardbp Rbm18 Fam162a Il1rl1 Pabpc1 Hdhd3 Padi2 Fra10ac1 Mak16 Socs3 Slc16a13 Rps13 H2bc13
Slc29a1 H2ac7 Rad18 Tpx2 Cxcl12 Snrpc Arhgdib Tyro3 Dpy19l1 Tfdp2 Tiparp Prickle4 Cebpd Sod2 Rbm17 Dnah17 H2bc6 Mrps34 H4c18 Srsf11 Lgr5 Dhx9 Psat1 H3c7 Sbno1
Vldlr Cep89 Ptcd3 Ccl2 Clk4 Cchcr1 Top2a Arrdc1 H4c8 Septin7 Ddx5 Bahcc1 Nsd2 Tirap Prc1 Eif4a-ps4 Dhps Mrpl21 Rpl27 Pnpo Hnrnpu Cse1l Fut8 H2bc14 Naa15
Angptl4 9930111J21Rik1 Jpt2 Cars1 Cdc7 H2bc7 Traf2 Sbno2 H4c3 H2bc18 Rpl34 Anxa3 Dkc1 Anp32e Lsm8 H3c1 Mmd Pigq Cep295 Mapk1 Exo1 Soat1 H3c8 Sin3b Snrpd3
Rbpj Rplp2 Bola2 Dbf4 Asns Pcna H4c2 Tmem41b Rhoq Ap1ar Ptprn Tmem176b Csde1 Eif5a H2ac6 Cdc26 Ripk2 H2ac13 Bcl3 Zc3h12a Micall2 Slc39a14 Ppm1g Usp16 Ncaph
H4c14 Fus Bcat1 Arl14ep Gm5537 Klhl20 Hmga2 Bard1 Tgfbr3 Rfc3 Psph H2ac18 Snhg16 Tpr Fyb1 Sae1 Vps26a Ikbke Wdr3 H4c17 Hnrnpa2b1 H4c11 H2ac8 Rassf7 Rbm5
Gm7536 Rpl39 Cstf2 Rsrp1 H4c4 Nfkb1 Hnrnpa3 Derl2 Cers2 Ccdc107 Eif4a2 Aqp1 Ndufc1 Rps28 Cul1 Cers6 Aftph Ccdc60 Il4ra AY358078 Trib3 Nol9 Aifm2 H4c1 Rcc2

Set: Articular Chondrocytes Il-1Β-Induced Osteoarthritis GSE107009 1
Study: GSE107009
